Organism: Homo sapiens
Source: LncRNA2Target, expression changes after lncRNA knockdown or overexpression

Genes that go up (1):
- UGT1A6 (UDP glucuronosyltransferase family 1 member A6)

Genes that go down (5):
- GARIN1B (golgi associated RAB2 interactor 1B)
- MTCYBP43 (MT-CYB pseudogene 43)
- PIP5K1B (phosphatidylinositol-4-phosphate 5-kinase type 1 beta)
- MIR1322 (microRNA 1322)
- PCDHGB5 (protocadherin gamma subfamily B, 5)

Experiment: CAT17 experiment 233
